Organism: Homo sapiens
Source: Harmonizome dataset Tahoe Therapeutics Tahoe 100M Perturbation Atlas
Set type: drug perturbation
Association: gene-drug perturbation associations by differential expression of gene following drug perturbation
Measurement: gene expression by RNA-seq

Increased expression (100):
- LGR5 (leucine rich repeat containing G protein-coupled receptor 5)
- RPL23 (ribosomal protein L23)
- GAPDH (glyceraldehyde-3-phosphate dehydrogenase)
- PTMA (prothymosin alpha)
- HIF1A (hypoxia inducible factor 1 subunit alpha)
- ACSL3 (acyl-CoA synthetase long chain family member 3)
- FAM13A (family with sequence similarity 13 member A)
- NPEPPS (aminopeptidase puromycin sensitive)
- HSP90AA1 (heat shock protein 90 alpha family class A member 1)
- SOS1 (SOS Ras/Rac guanine nucleotide exchange factor 1)
- TPST1 (tyrosylprotein sulfotransferase 1)
- FNBP1 (formin binding protein 1)
- WAC (WW domain containing adaptor with coiled-coil)
- NAMPT (nicotinamide phosphoribosyltransferase)
- TCF7L2 (transcription factor 7 like 2)
- TLE4 (TLE family member 4, transcriptional corepressor)
- OGA (O-GlcNAcase)
- LUC7L3 (LUC7 like 3 pre-mRNA splicing factor)
- MAP3K1 (mitogen-activated protein kinase kinase kinase 1)
- HSP90AB1 (heat shock protein 90 alpha family class B member 1)
- FOXO3 (forkhead box O3)
- MEIS2 (Meis homeobox 2)
- NRIP1 (nuclear receptor interacting protein 1)
- PELI1 (pellino E3 ubiquitin protein ligase 1)
- TOP2A (DNA topoisomerase II alpha)
- PNISR (PNN interacting serine and arginine rich protein)
- ZMYM2 (zinc finger MYM-type containing 2)
- SET (SET nuclear proto-oncogene)
- HELZ (helicase with zinc finger)
- KLHL13 (kelch like family member 13)
- XPO1 (exportin 1)
- HNRNPA2B1 (heterogeneous nuclear ribonucleoprotein A2/B1)
- AOPEP (aminopeptidase O (putative))
- MBNL1 (muscleblind like splicing regulator 1)
- DHX9 (DExH-box helicase 9)
- KMT2E (lysine methyltransferase 2E (inactive))
- DSCAM (DS cell adhesion molecule)
- CTNNB1 (catenin beta 1)
- ANKRD17 (ankyrin repeat domain 17)
- ZNF292 (zinc finger protein 292)
- RPL19 (ribosomal protein L19)
- FMN1 (formin 1)
- NEK7 (NIMA related kinase 7)
- DST (dystonin)
- HSPA8 (heat shock protein family A (Hsp70) member 8)
- TANC1 (tetratricopeptide repeat, ankyrin repeat and coiled-coil containing 1)
- NCKAP1 (NCK associated protein 1)
- NAP1L1 (nucleosome assembly protein 1 like 1)
- ELF2 (E74 like ETS transcription factor 2)
- DDIT4 (DNA damage inducible transcript 4)
- ATP2B1 (ATPase plasma membrane Ca2+ transporting 1)
- HAS2 (hyaluronan synthase 2)
- PIAS1 (protein inhibitor of activated STAT 1)
- HMGB2 (high mobility group box 2)
- PPP2R2A (protein phosphatase 2 regulatory subunit Balpha)
- TBX2 (T-box transcription factor 2)
- SCAF11 (SR-related CTD associated factor 11)
- ZFR (zinc finger RNA binding protein)
- RNF145 (ring finger protein 145)
- SLC2A3 (solute carrier family 2 member 3)
- RPS12 (ribosomal protein S12)
- GPCPD1 (glycerophosphocholine phosphodiesterase 1)
- RYBP (RING1 and YY1 binding protein)
- SBF2 (SET binding factor 2)
- PPP1R12A (protein phosphatase 1 regulatory subunit 12A)
- ARID4B (AT-rich interaction domain 4B)
- GNG2 (G protein subunit gamma 2)
- FXR1 (FMR1 autosomal homolog 1)
- YWHAZ (tyrosine 3-monooxygenase/tryptophan 5-monooxygenase activation protein zeta)
- AFF4 (ALF transcription elongation factor 4)
- MKI67 (marker of proliferation Ki-67)
- ITPRID2 (ITPR interacting domain containing 2)
- EGLN1 (egl-9 family hypoxia inducible factor 1)
- ZFC3H1 (zinc finger C3H1-type containing)
- CDC73 (cell division cycle 73)
- RPL31 (ribosomal protein L31)
- BIRC6 (baculoviral IAP repeat containing 6)
- SLMAP (sarcolemma associated protein)
- VIM (vimentin)
- PPP2R5E (protein phosphatase 2 regulatory subunit B'epsilon)
- SEPTIN7 (septin 7)
- ARRDC3 (arrestin domain containing 3)
- CDC27 (cell division cycle 27)
- MXI1 (MAX interactor 1, dimerization protein)
- ARL6IP1 (ARL6 interacting reticulophagy regulator 1)
- ABCA5 (ATP binding cassette subfamily A member 5)
- RAD21 (RAD21 cohesin complex component)
- PHOX2B (paired like homeobox 2B)
- RAD23B (RAD23 nucleotide excision repair protein B)
- MARCHF6 (membrane associated ring-CH-type finger 6)
- MRTFA (myocardin related transcription factor A)
- YME1L1 (YME1 like 1 ATPase)
- RBM27 (RNA binding motif protein 27)
- WDR43 (WD repeat domain 43)
- ETNK1 (ethanolamine kinase 1)
- PUM2 (pumilio RNA binding family member 2)
- HILPDA (hypoxia inducible lipid droplet associated)
- ARID5B (AT-rich interaction domain 5B)
- OSBPL8 (oxysterol binding protein like 8)
- CALM2 (calmodulin 2)

Decreased expression (100):
NRG1 NALF1 AKAP12 CEMIP P4HB IGFBP3 HSP90B1 COL4A5 THSD4 LRFN5 LIMCH1 PRKCA BCAT1 RBMS3 LINGO2 GULP1 MAML2 NDRG1 RPTOR PALM2AKAP2 B3GALT1 HSPA5 EXOC4 MCL1 CDH13
CUX1 ACTG1 GDF15 BMPR2 KCNIP4 SLIT2 CPED1 EPAS1 ST6GALNAC3 COL1A1 ZNF638 ZBTB20 PACS1 MAPK10 FN1 CADM1 IARS1 EGR1 HMGA2 DDX1 USP34 DLG1 GPC5 BPTF PTPRG
CADM2 NPAS3 MTHFD1L ANTXR1 COL4A6 MACF1 TANC2 TCF12 ZNF804A ZCCHC7 UNC5C BCAS3 HNRNPC BICD1 PDZRN3 SLC39A11 ADAMTS19 AFF3 PDIA3 ARF4 SERPINE1 SEPTIN9 SOX4 IGF2 SAMD5
DLC1 HERPUD1 ZFHX3 NBEA HNRNPA1 COPA HM13 UBE2E2 DYNC2H1 MSI2 AGAP1 ROBO2 KCNQ5 GREM2 SND1 IER3 PTPRM HUWE1 CNTN4 CCDC91 PLAT FLT1 ARHGAP32 CTBP2 FKBP1A

Gene list: Captopril_CHP-212
Captopril perturbation in CHP-212 cell line (Tahoe Therapeutics)
